Organism: Homo sapiens
Source: Enrichr library L1000 Kinase and GPCR Perturbations
Set type: genes differentially expressed after knockdown, knockout, mutation or overexpression of the named gene
Resource: https://clue.io/

Up-regulated or higher (300):
RO60, FICD, ZNF576, POLH, INTS7, ABHD8, KLK14, PLCH2, GPR50, KMT2A, SNX29P2, CDK5R1, LINC02249, SOCS3, OPN1SW, LDLR, ITPKC, ZNF419, ZNF337, ZFX, APOC4, SPP1, H4C8, MAP2K1, CCDC85B,
IDUA, ZNF45, RLBP1, GPR135, KDM5A, WAPL, DICER1, ATG4A, SLC26A1, SIRT4, HMGN5, SRRT, BBS9, PRDM2, ZNF460, PRX, ABCD4, ZNF3, FGF18, DOCK6, DISC1, SYT5, CHRNA4, KRT3, H2AP,
MEGF8, CAMTA1, ATXN3, METAP2, DPY19L1, TMEM121, MON2, KCNQ1DN, HOXB8, PRO2964, ZNF614, NEUROG3, KTN1, FGF22, LMX1B, BLTP3B, TLL2, DKKL1, FGF23, SCN10A, RRP8, SLC12A4, LIN37, EPO, STIP1,
TNFRSF10D, TBC1D29P, MAPK11, BTBD7, SBNO1, COL19A1, ZNF235, PCDHGA1, CYP2A7P1, CSNK1E, SENP5, FOXC2, PCDHA2, KLF17P1, ERP44, CACNA1I, KIF3A, GNG3, DAB1, PRUNE1, RXRG, ARL4D, INHBA, LINC01711, ATF6,
PRPF31, PDZD7, INTS15, LRFN3, ISG20L2, MCPH1, PTPN21, TP53BP1, TBCD, ZNF473, CACNA1E, CADM4, RB1CC1, ADGRB3, PLK3, EGFR, NABP1, OXT, QPCTL, TRPV4, IDI2-AS1, GLRA2, KIZ, MTNR1B, MAPK4,
SNTB2, RCVRN, H4C7, DHX34, BAZ2B, SEMA7A, NR4A1, IRGQ, RPL10, DRC3, USP14, CBLL1, PSMD2, FETUB, KLHL20, ASCL3, ARHGEF5, KLHL21, CIRSR, BTRC, BTN2A3P, SUV39H2, WNT11, CXCL2, CUL2,
ALDOC, DOHH, RAB40AL, MKRN7P, SF3B1, GPR31, EXTL1, SLC16A8, PKN2, MGC2752, HRH1, CSF2, IGF2-AS, SIX5, SUPT7L, IRS4, TTLL5, MKRN3, DNAH2, MATN1, TCF12, LINC01565, ZNF227, MASP2, KIDINS220,
ACOX1, STRN, CPEB3, IL1A, RFX7, CNOT4, TCP11L1, CACNG5, DNAJC3, PSD, ZNF222, SOCS1, DYNC2LI1, AVPR1A, ADAM22, CHRNE, RPA4, LPAL2, LY6G6D, CDK5R2, BRAP, CDH22, NR5A1, PIWIL2, DCAF13,
TASOR2, ZNF668, ABL2, GRIN1, SLC35F5, RASAL2, GPER1, DRD3, YY2, ZZEF1, DDX3X, ADARB2, KCNA2, RAPGEF2, ACSL6, HS3ST1, THAP3, KCNA6, QSER1, FAS, SERPINA3, VPS41, USP6NL, H2BC3, P2RX3,
NXF1, HUS1, BRSK2, GPR162, SRSF11, TBX10, FAM204A, ETV3, OR7C1, LANCL2, SLC13A4, ZCCHC14, SYT12, JAK3, CEP135, PRPH2, SOX5, RAI1, MYO5A, C5AR2, SCAND2P, GFRA2, BFSP2, ST7, WNT7A,
TCHH, KCNH4, CBX2, ZNF493, OR1F2P, MMP16, GALR2, DNAH9, IGHA1, ZNF274, MAP1A, ARHGEF12, MCL1, SEL1L, MEOX2, SIGLEC8, DOCK5, MARCO, TACR1, YTHDC1, HNF4A, LIM2, CCT8L2, IGH, MAGOH,
RIC8B, OPRM1, ANO1, MLLT1, FOXD3, TTBK2, NEU2, CEACAM6, HOXD13, BMP6, LIG4, SMNDC1, GSTZ1, APPBP2, PRELID3A, OR2H2, MYO7B, ANKRD12, SDK2, TRBC2, PCNX2, TWF1, NOS1, AGO3, SHH

Down-regulated or lower (300):
KIF15, RNF5, HRC, SGCA, THOC5, HNF1A, CCDC28B, DTX2P1-UPK3BP1-PMS2P11, KHK, CACNB1, RPS14, PRICKLE3, FBXO4, PSME2, DCAF1, HABP4, TRAPPC9, RBL1, SPDEF, CAMKK2, SMYD5, VAC14, CEP250, SMIM8, KRT37,
GABRR2, HMGCL, KIF18A, SIRT5, FAM76A, SEC22A, USP2, CYLC1, TMEM177, LOC100507284, CACFD1, AMELX, DRG1, DNAJC22, PATZ1, SNRPA, INSL6, BUB1, RAB11FIP3, MBD3, E2F1, TACO1, CDC25C, ANAPC2, KLF8,
VPS13A, PRIM1, RAD51D, FGF6, IFNA4, RASGRP2, POFUT2, STK11, NACA2, LRAT, AQP2, HDAC6, RPL7A, GAL3ST1, GUCA1B, IMMT, SHPK, RPS23, SOX12, EEF2KMT, GATA2, CTRC, SKA1, ZBTB7C, UTY,
ZBTB22, MTNAP1, TEX13A, PCDHGC3, ONECUT1, ZNF205-AS1, NPAS1, MUS81, KDM3A, MYL4, NDUFA9, CDC42EP3, TNFRSF21, TP53I11, EXOSC2, USP22, EIF5A2, VPS33A, FRS3, SLC12A3, GUCY1A2, SLC5A12, LINC00339, ATXN7L1, PDCD2,
GPATCH4, ZNF710, TAB1, RARA, CHMP1A, CENPI, GP6, USP49, GSTT4, NCR1, PPIL2, UBE2D2, FAM66D, ACADS, ZNF35, PCIF1, PIGL, NPRL3, ZNF639, IFNA7, COX10, CHRD, RPS3A, ANKRD2, KEAP1,
AVP, TUB, XYLB, TSSK2, MEFV, ADAM20, HLA-DOA, MRPL35, TBC1D10B, PRO2012, TCF3, MCM3AP, SLC30A3, MYL3, ANAPC13, DDO, SCLY, GLRX3, CENPO, WDHD1, PPP1R26, HNRNPA3P1, NAA80, NPY6RP, RAD51,
SULT1E1, TUG1, FAM153A, TRPM3, ERCC6L, OGFOD2, FAM86B1, NUDT2, IGHG1, RUSF1, MADCAM1, NOP14-AS1, GRK2, PAM16, HEYL, IFNA17, CACNG1, DCAF15, DSN1, TBC1D22A, CHMP4A, MUTYH, OCLM, MFAP3L, NUDT7,
NCAPH, RMDN1, OR7E24, MMP24, FAM186A, PTPRJ, RBM38, GPR107, ATF6B, TBL3, DSTNP2, CFAP410, RMI1, MAGEC2, BLVRA, FANCA, MRPL46, FLJ20712, DGCR8, NMRK2, SLC19A1, SPC25, PLK4, CRYBB2P1, EPPIN,
NUDT6, CRYZL1, PTTG3P, NCKIPSD, FAM182B, PRMT2, REG1CP, LINC00474, DDX51, SRCAP, ENTPD2, AKIRIN2-AS1, TAGLN, LRIT1, HIRIP3, LOC100129250, RECQL5, CDY1, ASIC4, BRCA2, PHF7, ASMT, SLC1A6, AMELY, TRIM14,
TIMM17B, NUBP2, DOP1B, DNASE1, KREMEN2, MRPS14, THTPA, RHOT2, DUS2, FAM110D, EXOG, ZNF76, CCN1, KIR2DL1, TPI1, MED20, TRAF2, GALK1, KSR1, SOX30, LINC00328, RRS1, ZBP1, PTH1R, FOXE3,
ZCCHC4, NPHS2, WSCD2, VAX2, KIF24, TIMM8A, DNPEP, LOC100507619, SCN5A, ARHGAP11A, PPCDC, H4C13, METTL3, ARID3A, CAV3, POLR2D, RHBDD3, TBL1Y, SLC35D2, TIMELESS, PMS2P2, SLC24A1, TDRD1, ANKMY1, RPS27,
TOP3A, TEAD3, NEK2, INVS, GJA8, LRRC37BP1, CBX8, GLYR1, CTPS2, TMEM80, SLC66A1, CFAP70, SMPD2, PABPN1, SNAPC5, FAM86C1P, DPH5, HMMR, NCLN, DMC1, SLC5A4, ABCD1, NFU1, TTK, SURF2

Gene set: ABL2 knockdown 96h HA1E
